Organism: Mus musculus
Source: Enrichr library RNAseq Automatic GEO Signatures Mouse
Set type: genes differentially expressed between conditions of a GEO RNA-seq study

Up-regulated or higher (250):
Aatk, Abca2, Abhd15, AC149090.1, Acaca, Acacb, Acot2, Acot4, Acsl1, Actn2, Actn4, Adap1, Adcy3, Adcy6, Adipor2, Adissp, Adra1d, Afap1, Ahcyl2, Ank, Ankrd40, Aplp2, Arhgef37, Arl4a, Arrdc3,
Arxes1, Arxes2, Atp10a, Atp9a, Atrn, Bahcc1, BC067074, Bcl2l13, Bmp3, Brpf3, C2cd2l, Cacng7, Camkk2, Ccdc71l, Ccdc9b, Ccl22, Ccn2, Ccr3, Cdr2, Cdsn, Cebpb, Cebpd, Chac1, Clec16a, Cmklr1,
Col15a1, Col18a1, Crtac1, Cryab, Cxcr4, D5Ertd579e, Dagla, Dcun1d3, Ddit4, Ddo, Decr2, Dennd2d, Deptor, Dock5, Dolk, Dram1, Dusp9, Eepd1, Ehd2, Eif4g1, Ell2, Enc1, Epb41l2, Ephb2, Ermp1,
Errfi1, Esr1, Extl3, F3, Fads3, Fam20c, Fgfrl1, Fhl1, Fitm2, Fmr1, Fndc8, Fsd2, Fstl3, Gadd45g, Gas2l1, Gbp6, Gm11847, Gm15519, Gm20517, Gm45140, Gm5627, Gm9800, Gm9830, Gnai1, Gnptab,
Gpam, Gpc1, Grk5, Heph, Hmgcs1, Hr, Hsd11b1, Hspb7, Iffo2, Igha, Igkv1-117, Inhbb, Irs2, Itga7, Itpk1, Kcnb1, Kcnj15, Kif13a, Klb, Klf2, Klhdc10, Klhdc7a, Klhl25, Laptm4b, Lcn2,
Lhfpl2, Lilra6, Lpgat1, Lrrc4c, Lrrc58, Lzic, Maff, Matn2, Mcam, Med16, Mest, Mfge8, Mfsd8, Mgat4b, Miga2, Mknk2, Mmp28, Mpp7, Msrb3, Mta3, Mtor, Mtus1, Mvb12b, Mycl, Myh1,
Myh2, Myl3, Myo1c, Nat8l, Nid2, Nnt, Nomo1, Npr3, Nrg4, Otop1, Oxtr, P2ry2, Pank3, Paqr9, Pdk4, Peg10, Per1, Pik3cb, Pkmyt1, Plin1, Plin2, Prkar2b, Prkce, Prkd1, Prmt2ip,
Prr5, Prrt4, Ptch2, Ptpn4, Ptprf, Rhob, Rnf123, Rnft2, RP23-145I16.3, RP24-560O24.2, Rptor, Rtl8b, Sack1a, Sardh, Sbk1, Serpine1, Sesn2, Sipa1l2, Slc10a6, Slc20a2, Slc22a3, Slc24a3, Slc25a48, Slc25a51, Slc35e4,
Slc44a3, Slc5a3, Slc68a2, Slc6a13, Smoc1, Sntb1, Sorbs1, Sowahc, Stat1, Stk35, Stt3b, Taf9, Tdrp, Tent5b, Tesmin, Tle3, Tmem120a, Tmem120b, Tmem135, Tmem179, Tnfaip3, Tob2, Tpsab1, Trak1, Trappc6b,
Trarg1, Trim14, Trp53inp2, Tsc22d3, Ttc7b, Ttyh2, Ube3b, Ubqln1, Uck2, Ucp1, Ucp3, Vcl, Vdr, Vkorc1l1, Vps33a, Vwa8, Wdfy1, Wee1, Wscd2, Xlr3b, Zbtb32, Zbtb5, Zdhhc2, Zfp664, Zfp970

Down-regulated or lower (249):
2700049A03Rik, 9930111J21Rik2, Ccr9, Agtr1a, AI429214, Aim2, Akirin2, Alms1-ps2, Alyref2, Amer1, Ammecr1, Arhgef3, Arid3a, Arid4a, Arid4b, Arid5a, Armh4, Atad2, Axin2, Baz1a, Bbc3, Bcor, Bdh2, Bhlhe40, Bhlhe41,
Bmf, Bmp2, Brd10, Brd3, Calcrl, Calhm6, Cbx2, Cbx4, Cbx6, Cbx8, Ccdc8, Ccl12, Ccno, Cd86, Cdc14b, Cdc42ep2, Cdca4, Cdk9, Cdkn1b, Cdkn2d, Cep290, Cep57, Cep68, Cfd, Cmpk2,
Cnrip1, Crybg3, Cwf19l2, Cxcr5, Cxxc5, Cyp2f2, Ddx60, Dek, Dennd2c, Dmrt2, Dpysl2, Dusp7, Ecm2, Egr1, Elf1, En1, Entpd4b, Erf, Etv1, Fbxo5, Fbxw7, Fgf9, Flrt3, Foxp1, Frg1,
Frk, Fst, Gcc1, Gm10443, Gm16867, Gm20458, Gm38158, Gm6741, Gmnn, Gpr34, Gvin4, Hcst, Helb, Hhex, Hlx, Hpd, Hyls1, Id2, Ier2, Ier3, Ier5, Ier5l, Ifi203, Ifi208, Ifi27l2a,
Ikzf5, Il16, Ing1, Rif1, Irf1, Irf8, Junb, Katnbl1, Kdm5a, Klf10, Klf16, Klf3, Kmt2e, Lfng, Lpar4, Lrmda, Lrrc4, Lrrtm1, Lsm7, Ly6c1, Lyl1, Map3k1, Mboat1, Mctp2, Mdk,
Mef2c, Mex3b, Mga, Midn, Mndal, Mns1, Mnt, Mphosph10, Mphosph6, Msx1, Mup15, Mxd1, Mylip, Nab2, Nasp, Nat8f3, Nfxl1, Nol8, Nop58, Nr2f1, Nrxn1, Id3, Pcdh18, Pck2, Pgcka1,
Phf13, Phf23, Phip, Pias3, Pik3ip1, Pim1, Plac9, Plau, Plekhh2, Plekhh3, Polr2h, Pon1, Ppp1r12a, Ppp1r35, Prtg, Ptgir, Ptpn18, Ptpn7, Pura, Pygo2, Rapgef6, Rarres2, Rasd1, Rchy1, Rell1,
Repin1, Rest, Rnf34, Rpain, Rpgrip1l, Rpl17-ps9, Rpl5, Rps23-ps1, Rps25-ps1, Rrs1, Rsbn1, Rsf1, Samd1, Scn3b, Sco2, Sertad1, Sertad3, Sin3a, Slc43a1, Slc66a2, Smagp, Smarca5, Smc3, Smc6, Socs1,
Socs3, Sox4, Spin4, Spry2, Spsb2, Srgn, Srsf7, St8sia4, Stambpl1, Tbcc, Tbx15, Tbx18, Tcf3, Tcp11l2, Tfap4, Tfeb, Thap11, Tmem254, Tmpo, Tmsb4x, Tnfsfm13, Topors, Tor4a, Traf3ip2, Trim12c,
Trmt112-ps2, Tshz1, Twist1, Ubn1, Usf1, Zbtb1, Zbtb2, Zbtb20, Zbtb7a, Zbtb8a, Zcchc2, Zdhhc20, Zfp267, Zfp273, Zfp281, Zfp292, Zfp36l1, Zfp36l2, Zfp433, Zfp820, Zfp90, Zfp937, Zmym2, Zrsr2-ps1

Gene set: Cold Stimulated Inguinal Rarres2 GSE133978 1
Study: GSE133978
